# SLC25A10

Organism: Homo sapiens
Source: CM4AI KOLF21J CRISPRi Gene Perturbation Atlas, Harmonizome

Up-regulated genes (221):
GBP4, RHOBTB1, PCDHA4, ZP2, USP51, STON1, RAB40AL, F2RL3, PAX3, ASB12, BCAS1, S100G, GDAP1, FGF6, COX16, STX1B, FRA10AC1, HSPB1, GDF9, C1orf105, GARIN1A, C2orf78, SHISA8, PDYN, CCL3L3,
CLDN5, LY6G5C, TBPL2, GALR2, SYT15, ABCA13, OLAH, LILRB2, NECTIN3, ARMC6, FLT3, TTC24, BTG4, PIH1D2, CSAG2, CLEC5A, THEM5, TERB1, PITX1, TUBB8, CALR3, CHRD, SLC4A1, ERAP1, GBX1,
SET, STMND1, MCRIP2, CALCB, C8orf74, EMILIN1, DERPC, LOC112694756, SQOR, S100A5, KCNK2, CHRNA2, SPDYC, KCNJ1, TBX3, HBE1, TMEM176B, GOLGA8T, GMNC, XPNPEP2, SMC1B, SLC34A2, CDKN2B, MLLT3, RAPSN,
GALNT17, LHX3, MRLN, OR5H2, EMX2, FGL2, C5AR2, AP1S1, SLC19A3, ABCA6, PTK6, MAP6D1, IQCF1, KCNK18, NLRP6, CELSR1, F2, KLLN, SELL, IFNK, SULT1B1, H3C6, APOL3, ZNF345, GAD2,
SLC30A2, PLCH2, GPR83, CAPSL, DNASE2B, GP1BA, C16orf78, FATE1, NANOS2, AHSG, SKOR2, GGT5, CXCL1, TMEM86A, H1-8, ALDH8A1, ACTR6, PLEKHG7, SAMD5, CCL15, LMNTD1, SMIM31, ZC3H11D, MS4A2, TGIF1,
EFR3A, ANGEL2, PDLIM1, HHLA2, C3orf52, SHMT2, CST11, NPIPA3, VN1R1, OR4D10, FLRT3, MRI1, TMEM176A, MFRP, PNPLA1, SLC38A8, GCNT3, FCER2, ASIC4, TTC13, SKAP1, VCX3A, DEFB131A, ZNF221, CLDN14,
DMRT1, BRDT, SLC22A25, HBA2, PHF1, ZNF18, RLBP1, MYO1A, H3C13, WFS1, SPATA31G1, EDAR, PAQR5, TMPRSS6, MTG2, NTRK2, ANKRD2, PSG3, HORMAD2, RNF17, WDR81, AKAP3, ANKRD63, SULT1A4, CYP4B1,
CHRNG, TIGD3, CPA2, PCDHA2, SLC7A10, CCNB1, ARSI, DNAAF6, ZNF726, LOC124900192, HMX1, APOL1, H2BW1, ASB17, C10orf95, EGFL6, PGM5, UBXN10, DLL4, ABCE1, C1orf141, SHE, HEPACAM, CXCL16, AKR7A3,
ULBP1, ARHGDIB, P2RY1, NBPF14, MROH6, RERGL, ALKBH6, ACOD1, LRCH2, SNTB1, ATP6V1G2, DEGS2, SERPINA12, CNTN6, TEX26, AHDC1, HDHD3, FPR2, HS3ST6, LOC124901449, GAS2L1
